# BRD-K49328571_dasatinib_HS578T_3_h_1.11_um

Organism: Homo sapiens
Source: Harmonizome dataset LINCS L1000 CMAP Signatures of Differentially Expressed Genes for Small Molecules
Set type: small molecule perturbation
Association: gene-small molecule associations by differential expression of gene following small molecule perturbation
Measurement: gene expression by L1000 assay

Increased expression (31):
ST3GAL5, KRT13, 1060P11.3, RHOBTB3, IL2RB, TFPI2, SPOCK1, GPM6B, ETV1, HMOX1, RUNX3, FABP5, CFD, TGM2, AQP3, SCGB1D2, CHRDL1, HCAR3, AGL, RAB31, CLU, LTF, NRGN, GALNT12, XIST,
DDIT4, TGFBR3, ARHGEF3, PIK3R1, TRIP6, CXCL1

Decreased expression (61):
CEACAM5, EPHA2, SERPINE1, SPP1, INSIG1, DKK3, ARHGAP29, SWAP70, COL3A1, TARDBP, SIRT3, SAMSN1, TM4SF1, HEPH, TNFRSF11B, TMOD1, THBS1, CCN1, ARID5B, TSPAN8, THBS2, STK26, PAN2, PCK1, PCDH9,
CCN2, EPB41L4B, TMEM47, CCND1, TOX3, GADD45B, ATP10B, KLF6, PTX3, GADD45A, ADRB2, DKK1, EDN1, AMOTL2, PODXL, SERPINB2, HLA-DQA1, ANK3, MATN2, WASHC4, CYP3A5, AUTS2, CCL2, DLC1, FILIP1L,
AMIGO2, SULF1, PIM1, CRIM1, ANXA3, SQLE, LDLR, IER3, MYBL1, TAGLN, CD24
